# 1-Naphthyl Isothiocyanate-15 mg/kg in Corn Oil-Rat-Liver-1d

Organism: Rattus norvegicus
Source: Enrichr library DrugMatrix
Set type: genes differentially expressed in rat or human cells and tissues after a compound
Resource: https://ntp.niehs.nih.gov/drugmatrix/

Up-regulated or higher (316):
Psmd6 C1s Fmo3 Vps51 C1qc Atp5mc3 Stmp1 Snx3 Gjb1 C18h18orf32 Bcap31 Fcgrt Pgcka1 Decr1 Slc7a12 Pgap6 Selenow Slc37a4 Dpys Cd14 Cyb5a LOC679725 Atp6v1c1 Ivns1abp Erlin1
Slc27a2 Cyp2c6 Mtres1 Cdh1 Smagp Cd302 Rab17 Klkb1 Npm1 Chpt1 Mrpl9 Polg2 Comt Pck1 RGD1309362 F5 Cyp1a2 Fetub Acsm2 Ebp Atp5mc1 Sult2a1 HSD3B Fmo5 Popdc2
Rnls Ces1c Bri3 Nme3 Rdh16 Pfdn5 Ndufa3 Barhl1 Akr1c14 Ctsh Txn1 Tmem205 Akr1d1 Acadl Map2k5 Wdr83os Icam1 Nlrp6 Rtl8a Ninj1 Acsl4 Apoc1 Ndufa5 Arf4 Hrg
Tmbim6 Rnd2 Atp5mc2 Retsat Perp Nit2 Aldh3a2 Pkdcc Cyp2a2 Tacr1 Kcna2 Tln2 Pnp Psma6 LOC120102456 Cyp2e1 Kmo Mtpn Lamp2 Nr1i2 Selenoi Tyrobp Ergic1 SULT1C1 Adhfe1
Hsbp1 Glyatl2 Cept1 Ei24 Cnppd1 Adi1 Psmb10 Ccl6 Canx Rnf5 Retreg1 Slc38a4 Cpt1a Apcs C9 Rhoa Rrp7a Cdc50a Mrpl18 Orm1 Slc7a9 Bach1 Eci3 Clu Pfdn1
Hmga2 Ankrd46 Fmo1 Ppp1ca Serpind1 Pabir1 Dstn RGD1561181 Gdi2 C1qa As3mt Agxt2 Lyplal1 Adss2 Tm4sf4 Pdk4 Dusp2 Akap4 Rack1 Ang Vmp1 Tnfsf12 Pfkfb1 Pbld1 Ndufb11
Pecr Psenen Rab29 Gsta2 Sod1 LOC120101643 Ctsl Psmd2 Adora3 Insig2 Sult1e1 Dusp7 Smim14 Enpp2 Isoc2b Cpne3 Lage3 Hal Atp5f1d Pdia4 Hadhb Adh4 Alb Adtrp Rarres2
Sdf2l1 Gchfr Sap30bp Atp5f1c Plekhb1 Ctsf P4hb Psmb7 Arf5 Sulf2 Polr2i Manf Prpsap2 Maf Atp6v0b Cdh17 Agt Cdo1 Echs1 Zfp36 Cd74 Gstm1 Gsta3 Atp5po Cops9 Ctsd
C5l1 Mrps23 Clcn1 Hspa8 Depp1 Nptxr Fabp7 Cox14 Eef1b2 Uso1 Tmem256 Grpel1 Higd2a Mrpl14 Sec11a Cyp1a1 Serpina3n Jagn1 Rps10 Dmgdh Pnpla2 Crot Syvn1 Cyp3a9 Cisd1
Pigr Cpq Gpha2 Cdc42 Tcp1 Slc6a18 Ndfip1 Mtch2 Asgr1 Rnase4 Hsd17b2 Mrps33 Prdx2 Pgrmc1 Rab5if Mst1 Selenof Gtf2h5 Cd63 Klf9 Ak3 Vamp2 Msrb1 Galm Apoa5
Irf2bpl LOC100910973 Cfap20 Pttg1ip Slc25a20 Slk Hacd2 Baat Cth Ypel3 Gabarap Hspe1 Ctss Cox5a Emc3 Klf15 Vdac3 Gsap Selenop Rbp1 Dram2 Fbxo9 Hprt1 Sec11c Gk
Tmem50a Inmt Tmt1a Rpsa Auh Btf3 Rps3a RT1-Da Naxd Adh1c Pon2 Zeb1 Sdhd Pah Txnip Cbr4 Ca5a Hoga1 Cyp3a23-3a1 Il1rap Cpd Mrpl53 Rcbtb2 Npc2 Apoa1
Osbpl9 Snw1 Atp5pb Cmbl Abhd14b Zfyve21 Rcl1 UGT1A6 Ftcd Slco1a1 Timm23 Dpf1 Pyroxd2 Mrpl30 Dynlt3

Down-regulated or lower (284):
A2m, Aadac, Abcb11, Abcc2, Abcc6, Abi1, Acaa1b, Acaa2, Acadm, Acadvl, Acat1, Acly, Acox1, Acp2, Acsl3, Acss2, Acta2, Acy1, Adipor2, Akr1a1, Akr7a3, Alad, Alas2, Ankrd13c, Apoa2,
Apoe, Arap1, Asgr2, Asic3, Asxl1, Tat, Atp5f1a, Azgp1, Bckdhb, Bsg, C3, Ca3, Capn15, Cavin3, Cd8b, Cdv3l1, CES5, Cfi, Chchd3, Cib2, Cideb, Col4a1, Copa, Copb2, Cope,
Cops2, Cops4, Cox7b, Cp, Cpb2, Creg1, Cycs, Cyp17a1, Cyp2c11, Cyp2c22, Cyp2f4, Cyp3a18, Cyp51, Cyp7a1, Dapk1, Dcxr, Ddc, Ddhd1, Dgat2, Dnase1l3, Uox, Echdc1, Echdc2, Eef2, Egfr,
Ehhadh, Eif2s1, Eif4a1, Eif5b-ps1, Emc10, Ephx2, Erp29, Ethe1, F10, Faap24, Fabp1, Fads1, Fads2, Fahd2a, Fam98a, Fasn, Fdft1, Fgb, Fth1, G0s2, G6pc1, Gamt, Gars1, Gbe1, Gc,
Gck, Gclc, Gda, Ghdc, Gjd2, Glod5, Glul, Gnmt, Grhpr, Gspt1, Gstt3, Gtf2b, H1f0, Hacl1, Hadh, Hao2, Hebp1, Hmgcr, Hmgcs1, Hmgn1, Hnrnpk, Hnrnpm, Hp, Hsd3b7, Hspa5,
Htra1, Ibsp, Idi1, Insyn1, Irak1, Itih3, Itih4, Itpa, Katnbl1, Kctd6, Kdelr2, Khk, Kmt2b, Ldhal1, LOC302085, Lss, Ltbp4, Mbl1, Mdh2, Me1, Mfn2, Mgat4b, Mgmt, Mgst1, Mif,
Mogs, Mpc1, Mpnd, Mrfap1, Mrps5, Msmo1, Mtarc1, Mtarc2, Mvd, Mvk, Ndufb8, Ndufv2, Nedd8, Nfe2l2, Nipsnap1, Nipsnap3a, Nlgn2, Nme2, Nnt, Nop9, Nr0b2, Nr1h4, Nrep, Nsdhl, Ntmt1,
Oaf, Ola1, Osgin1, Otc, P2ry2, Pacc1, Pcbp1, Pdia3, Pdia5, Pdlim1, Pemt, Phb2, Pigl, Pklr, Plpp3, Pmvk, Ppa1, Ppp1r3c, Ppp2ca, Prdx1, Prkd3, Prodh2, Prph, Psma4, Psma5,
Psmb3, Psmc1, Psmc2, Psmc4, Psmd5, Psme4, Psmg1, Ptpn11, Ran, Rbis, Reep6, RGD1563521, RGD1565157, Rida, Rpl10a, Rpl12, Rpl23, Rpl32, Rpl39, Rpl6, Rps15, Rps19, Rps20, Rps6, Rtcb,
Samm50, Sc5d, Scp2, Sdhb, Sephs2, Serf2, Serp1, Serpina10, Serpina11, Serpina3c, Serping1, Serpini2, Sert1, Shmt2, Sigmar1, Slc16a1, Slc22a18, Slc22a7, Slc25a25, Slc38a2, Slc3a2, Sparc, Sparcl1, Spon2, Srd5a1,
Stac3, Stbd1, Stt3b, Sult1a1, Swi5, Tars1, Tbca, Tgm2, Timm8a1, Tm9sf2, Tmed9, Tmem150a, Tmem97, Tnfrsf9, Tpt1, Tram1, Tsc22d1, Tsku, Tst, Ttc13, Tubb4b, Ugt2b15, Upb1, Urod, Usp38,
Vamp4, Vdac2, Vim, Vkorc1, Vtn, Wbp1l, Wbp2, Zfand6, Zfp36l1
